# CPC013 VCAP 24H-BRD-A96272097-10.0

Organism: Homo sapiens
Source: Enrichr library LINCS L1000 Chem Pert
Set type: genes differentially expressed after treatment with a drug or compound
Resource: https://clue.io/

Up-regulated or higher (33):
- ACO2 (aconitase 2)
- ADAMTS2 (ADAM metallopeptidase with thrombospondin type 1 motif 2)
- AKT1 (AKT serine/threonine kinase 1)
- ASMT (acetylserotonin O-methyltransferase)
- BMP2K (BMP2 inducible kinase)
- CASKIN2 (CASK interacting protein 2)
- CCDC144A (coiled-coil domain containing 144A)
- CCL5 (C-C motif chemokine ligand 5)
- CDK1 (cyclin dependent kinase 1)
- CDKN2D (cyclin dependent kinase inhibitor 2D)
- CDV3 (CDV3 homolog)
- CLN3 (CLN3 lysosomal/endosomal transmembrane protein, battenin)
- COG7 (component of oligomeric golgi complex 7)
- COPZ2 (coat protein complex I subunit zeta 2)
- CRB1 (crumbs cell polarity complex component 1)
- DPY19L2P2 (DPY19L2 pseudogene 2)
- EIF1AX (eukaryotic translation initiation factor 1A X-linked)
- EVA1B (eva-1 homolog B)
- FCER1G (Fc epsilon receptor Ig)
- FN3K (fructosamine 3 kinase)
- FZD7 (frizzled class receptor 7)
- GRB14 (growth factor receptor bound protein 14)
- GYG2 (glycogenin 2)
- HACD3 (3-hydroxyacyl-CoA dehydratase 3)
- MAPK9 (mitogen-activated protein kinase 9)
- MLLT11 (MLLT11 transcription factor 7 cofactor)
- NR0B1 (nuclear receptor subfamily 0 group B member 1)
- PLS1 (plastin 1)
- SATB1 (SATB homeobox 1)
- SPDL1 (spindle apparatus coiled-coil protein 1)
- TP53 (tumor protein p53)
- TSPAN3 (tetraspanin 3)
- ULK2 (unc-51 like autophagy activating kinase 2)

Down-regulated or lower (63):
ACTG1 ATF1 BNIP3 BPESC1 C11orf71 CACNB2 CASP1 CCHCR1 CDC14B COCH COPZ1 CTSL CXCR4 CYSLTR2 DLEC1 DLGAP1 DTX2 ENPP1 HBS1L HSPG2 IFNA14 IMPDH1 KCNF1 KCNS1 MMP1
MVB12B NOS2 NPAS2 NPEPL1 NPM1 NPM3 NR3C1 NRG1 NUDT21 POLB POLR1HASP PRDM5 RADX REEP4 RPA1 RREB1 SOX11 TAX1BP1 TBX10 TM4SF1 WNT7A WSB2 XIST ZNF492 ZNF821
ZNF83 ZNF839 ZNF84 ZNF862 ZNF93 ZNHIT1 ZNRF4 ZP2 ZPBP ZRSR2 ZYX ZZEF1 ZZZ3
